# Interleukin 1β_rat_insulinoma cell line (Pdx1 overexpression)_GDS4332_ligand:202

Organism: Homo sapiens
Source: Enrichr library Ligand Perturbations from GEO
Set type: genes differentially expressed after treatment with a ligand
Resource: http://www.ncbi.nlm.nih.gov/geo/

Up-regulated or higher (335):
ABCG3L4, ACSL4, ACSL5, ADAMTS4, AKIRIN1, ALCAM, ANXA11, APH1A, ARF4, ARG1, ARHGAP8, ARPC5, ARRDC1, ATAD1, ATF4, ATP11A, ATP8B1, B2M, B3GALNT1, BACE2, BCL10, BIRC3, BTG1, CABLES2, CACYBP,
CALB1, CASP4, CCL20, CCNG1, CCNH, CCT4, CDC42EP3, CDH1, CEBPG, CGRRF1, CHMP2A, CHMP5, CHUK, CIB1, CKMT1B, CKS2, CLIC1, CLIC2, CLNS1A, CNBP, CNOT12, CPOX, CSTF2T, CXCL1, CXCL10,
CXCL11, CXCL16, CXCL2, CYB5A, DAB2IP, DDIT3, DDX39B, DHX15, DHX9, DLG1, DTX2, DTX3L, DZIP1L, EEF1E1, EHD1, EIF1AX, EIF2AK2, EIF3G, EIF6, EMC4, ENC1, ERH, ERLIN1, ETL4, EXOC6,
EZR, F11R, FAM89B, FAS, FAT1, FAU, FBL, FBXW11, FDPS, FH, FNDC3B, FRMD8, FTH1, G3BP1, G3BP2, GABRA2, GADD45A, GBP2, GC, GHITM, GLRX3, GLUL, GOLGA7, GPC4, GPR85,
GRAMD2B, GRB14, GRINA, GSPT1, GUCY2C, H2AZ1, HDAC11, HMGB2, HNRNPAB, HNRNPD, HNRNPH1, HS2ST1, HSD17B11, HSPA4, HSPA5, HTRA2, IAPP, ICAM1, IER3, IFI30, IFI44L, IGF1R, IGFBP3, IL13RA1, IRF1,
ISG20, JAK2, JPT2, KDELR1, KLHDC8B, KPNA4, KRT7, LASP1, LGALS3BP, LITAF, LMBRD1, LOC100360150, LOC100363783, LOC100365106, LOC100910973, LOC100911177, LOC498750, LOC500956, LOC502894, LOC678880, LOC688637, LRP11, LRP4, LRRC42, LSR,
LTB, LXN, LY6E, MAP2K3, MAPK3, MAPK6, MAPKAPK2, MCCC2, MCL1, MFN2, MGST1, MICALL2, MICU3, MKI67, MORF4L2, MORN4, MRPL22, MTFR1, MTMR14, MVP, MX2, MYCBP2, NDFIP2, NFKB1, NFKB2,
NFKBIA, NFKBIE, NFKBIZ, NMT1, NPDC1, NPTN, NR2F2, NRP1, NT5C3A, NT5E, NUB1, NUCLEOLIN, NUP153, NUP210, ODC1, P8, PACC1, PAK4, PARP1, PARP14, PARP8, PCP4, PCSK2, PDCD10, PDZK1IP1,
PHC2, PIM2, PLAC8, PLEKHM1, PPIP5K1, PPP1CC, PPP4R2, PRRC2B, PSAP, PSMA1, PSMA5, PSMA6, PSMA7, PSMB10, PSMB4, PSMB8, PSMB9, PSMC2, PSMD12, PSMD2, PSME1, PSME2, PTBP3, PTPN18, RAB11FIP3,
RAB21, RAB5A, RAB5C, RAMAC, RAPGEF5, RARS1, RASSF6, RBM3, RBM42, RBM47, RCL1, RELT, RFX5, RGD1309540, RGD1310553, RGD1562079, RGD1563091, RIPK2, RIPK4, RNF115, RNF14, RPH3AL, RPL13A, RPL22L1, RPL27,
RPS6KA6, RRAS2, RRBP1, RT1-M3-1, S100A10, S100A5, SAT1, SDC4, SEC11A, SEMA3C, SEMA4A, SEMA4B, SERBP1, SEZ6, SLC11A2, SLC25A4, SLC2A2, SLC30A7, SLC37A1, SLC39A1, SLC3A2, SMIM3, SMPD3, SND1, SNHG4,
SNRPD3, SNRPEP2, SNX11, SNX4, SOD2, SPINT1, SPINT2, SRRM2, SSBP3, STAP2, STAT3, STING1, STIP1, STX6, STX7, SUGT1, SUN2, SWI5, SYNJ1, TACC2, TCAF2, TES, TFRC, THTPA, TIAL1,
TJP3, TLCD4, TMEM150C, TMEM252, TNIP1, TNKS2, TNPO1, TP53, TP53I11, TP53INP2, TPT1, TRA2B, TRAF4, TRAFD1, TRIM5, TSLIG3A, TSR1, TUBA1C, TUBB, TXN, TXNRD1, UBA2, UBC, UBD, UBE2E3,
UBE2H, UGDH, USP3, VDAC1, WARS1, WRNIP1, XBP1, YWHAG, YWHAH, ZC3H12A

Down-regulated or lower (265):
ACO2, ACTB, ACTG1, AGA, AKAP7, AKR1C19, ALDOA, ALDOB, AMBP, AP1S1, AP1S2, APP, APPL2, ARL3, ASNS, ATL2, ATP1A1, ATP5F1B, ATP5PF, ATP6V1B2, ATP6V1F, BEX4, BNIP3, BSG, BTG3,
CACNA2D1, CASR, CCDC61, CCK, CCND2, CCNI, CD164, CD63, CDC50A, CHCHD10, CHGA, CLTRN, COMT, COPZ1, CORO1C, CSNK2B, CSRP2, CST3, CST6, CTSF, CTSL, CYP51A1, DCTN3, DHFR, DISP2,
DNAJC6, DYNLL1, EGR1, EIF1, EIF3L, EIF4G2, ELOB, EMC7, ENO1, ENTPD3, ERP29, ETNK1, ETV1, EXT2, FAM135A, FGL2, FKBP4, FOXA2, FOXJ3, FTL, G0S2, GAPDH, GARS1, GCG, GDE1,
GLUD1, GNB2, GOT1, GPI, GPRASP1, GRAMD1C, GSTO1, GTF2IRD1, HADH, HEPACAM2, HNF1A, HNRNPA0, HNRNPL, HNRNPU, HOPX, HSP90AA1, HSP90B1, HSPD1, ID1, IDH2, INS1, INSIG1, IRS2, KIT, KLHL7,
KMT5A, KRT8, LDB1, LMAN2, LOC100362049, LOC363306, LOC501091, LOC681419, LOC683077, LOC688473, LOC688869, LOC691995, LRRN2, MAGED1, MAP1B, MAPRE1, MAPT, MARK3, MCM6, MED31, MID1IP1, MIF, MRPL18, MRPL27, MSMO1,
MT-ND2, MTCH1, NACA, NAP1L5, NDRG1, NDUFA12, NDUFB2, NDUFB6, NDUFC2, NDUFV3, NEDD4, NEUROD1, NKX2-2, NKX6-1, NPY, NR4A2, NRSN1, NSG1, NUCB2, OCRL, OPN3, OSTC, OXCT1, OXR1, P4HA1,
PBX3, PCBD1, PCBP2, PCNA, PDCD5, PHTF2, PLCXD3, PLPPR4, PMVK, PNMA8B, PPIA, PPP1CA, PPP1R1A, PPP2R1A, PPP2R2B, PRDX1, PREPL, PRKACB, PRKCSH, PRLR, PRNP, PRPF8, PRPH, PTMA, QDPR,
RAB3A, RACK1, RCAN2, REEP3, RESP18, RGD1306058, RGD1562987, RGD1566052, ROMO1, RPA3, RPL10A, RPL11, RPL12, RPL15, RPL18, RPL18A, RPL19, RPL26, RPL27A, RPL29, RPL32, RPL35, RPL6, RPL7A, RPL8,
RPL9, RPLP0, RPN1, RPS11, RPS14, RPS15, RPS15A, RPS17, RPS18, RPS2, RPS27, RPS3, RTN3, SCD, SCG3, SDHB, SEC24D, SETD8-PS1, SKP1, SLC25A1, SLC25A12, SLC25A5, SLC9D1, SNCB, SNRPD2,
SNRPN, SNX3, SPCS3, SPTAN1, SQLE, SRSF5, SSR2, STARD10, STC1, SUOX, TAX1BP1, TCEAL9, TM2D1, TM4SF4, TMBIM6, TMED2, TMEM109, TMEM130, TMEM132A, TMEM185A, TMEM258, TOMM7, TPI1, TPM4, TRIM2,
TRIM35, TXNDC15, TXNIP, UBE2QL1, UBL3, UQCRH, VKORC1, VLDLR, VWA5B2, WDR6, XPO1, YWHAZ, ZDHHC2, ZFP706, ZH16

Study: GDS4332
